Procainamide (hydrochloride)_SW1417
Homo sapiens, Harmonizome dataset Tahoe Therapeutics Tahoe 100M Perturbation Atlas

Procainamide (hydrochloride) perturbation in SW1417 cell line (Tahoe Therapeutics)

Set type: drug perturbation
Association: gene-drug perturbation associations by differential expression of gene following drug perturbation
Measurement: gene expression by RNA-seq

Increased expression (100):
PTMA, PABPC1, TOP2A, HSP90AB1, MKI67, CALM2, GPRC5A, CENPF, HSP90AA1, TPX2, NAMPT, FTL, EZR, RAD21, SEMA3B, LOC102724023, SNX9, HNRNPU, ARL6IP1, USP3, PCBP2, B2M, TXNIP, YWHAE, RNF145,
GAPDH, MATR3, RIOK3, PTBP3, CTNNB1, ERO1A, NUCKS1, MIER1, SLC20A1, ZNF292, FXR1, BHLHE40, PELI1, DSPP, PLAUR, S100A10, FTH1, SEPTIN7, VMP1, AKAP12, RRAS2, RPS25, ARL5B, FOSL1, SGO2,
SMC4, PSMA7, NEK7, MORF4L1, PPP1R15A, PERP, UGCG, NPEPPS, EHF, CDK1, B4GALT5, MAL2, ZFP36, ZC3H15, RSRC2, RPS8, MACC1, GSTP1, CENPE, RPL12, SET, PDIA6, KIF4A, BIRC3, MAP4K5,
HSPD1, KIF23, RPS7, CKAP5, ANP32B, PPDPF, DEK, FN1, YWHAQ, CSE1L, AREG, SREK1, ASPM, NDUFV2, ANLN, RDX, LBR, DSTN, SERF2, KPNB1, MIS18BP1, ARHGAP11A, PA2G4, SYAP1, ENO1

Decreased expression (100):
PTPRN2, NFAT5, MAML2, FNDC3B, AGAP1, NCEH1, IMMP2L, ABTB2, ZBTB20, CEMIP, SAMD4A, ZSWIM6, CDK13, NEBL, GMDS, ACTN4, ANKHD1, APLP2, SMURF2, MGAT5, ZFAND3, SND1, CTNNA2, PTPRK, BCL2L1,
INTS6, PLEC, EHBP1, SDK1, HM13, HUWE1, FLNA, PARP14, KRT8, GOLGB1, GOLGA4, HNRNPA2B1, APP, PICALM, SNTB1, VCL, CADPS, MYH14, MYO1E, RAB7A, FAT1, STAU1, HIVEP2, ARHGAP26, PCSK5,
STT3B, DCBLD2, SLC20A2, LPP, CTBP2, ASAP1, SVIL, NKD1, FAM107B, TIMP2, GPHN, SHB, UBAP2, PPP6R3, SMAD3, WWC1, CTNNA1, OSBPL10, CEMIP2, PKP4, NUFIP2, SRPK2, EXT1, SLC38A2, KMT2C,
PATJ, STAT1, UBR5, FRMD5, CMIP, ARHGEF12, RALY, DYNC1H1, NCOA3, DOCK4, VTI1A, PPARD, UBE2H, NKTR, ARID1B, SETX, SPTAN1, ANXA2, NABP1, TNRC6B, ANKRD17, BBX, HSPA8, EPS8, TAS2R14
